Set: Toxoplasma gondii_human_foreskin fibroblasts_GDS4569_microbe:208
Species: Homo sapiens
Database: Enrichr library Microbe Perturbations from GEO
Study: GDS4569
Set type: genes differentially expressed after infection
Resource: http://www.ncbi.nlm.nih.gov/geo/

Up-regulated or higher (268):
ACKR3, ACLY, AGPAT5, AHR, AK4, AKR1B1, ALDOA, AMPD3, ANOS1, ANPEP, AREG, ATP1B1, ATP1B3, ATP2A2, ATP2B1, BATF3, BCL2A1, BEX3, BIRC2, BIRC3, BLOC1S5, BNIP3, BNIP3L, BPNT2, BTG1,
BTG3, C1GALT1C1, C1QTNF1, CALR, CANX, CCL11, CCL2, CCL20, CCL7, CD44, CD55, CD59, CDKN1A, CFL1, CH25H, CHST15, CHSY1, CKAP4, CKS2, COL6A2, COL7A1, COTL1, CSF3, CSRP1, CSRP2,
CTSL, CUL4B, CXCL1, CXCL2, CXCL3, CXCL5, CXCL6, CXCL8, CYCS, DBI, DDX41, DUSP5, EGR1, EIF1B, EIF4A1, EIF5A, EMP2, ENO1, ENO2, EREG, ERO1A, FABP5, FAM162A, FBL, FGF2,
FKBP1A, GAPDH, GBE1, GFPT2, GNG11, GOLT1B, GPI, GRPEL1, GSTO1, GYS1, H2AC19, H2BC12, HAS2, HK1, HLA-A, HLA-C, HNRNPA2B1, HNRNPAB, HOMER1, HPRT1, HSP90AB1, HSP90B1, HSPD1, HYOU1, ICAM1,
IER3, IL11, IL13RA2, IL1B, IL6, IL7R, INSIG1, INSIG2, KPNA2, LDHA, LIF, LIMA1, LOC100505584, LPXN, LRIG1, LRRFIP1, LXN, MAFF, MAN2A1, MANF, MAP2K1, MARCKSL1, MCM2, MIF, MLEC,
MMP1, MMP3, MSL1, MSN, MT1E, MT1F, MT1G, MT1H, MT1HL1, MT1M, MT1X, MT2A, MXI1, MYDGF, NAMPT, NDRG1, NECTIN3, NETO2, NFIL3, NFKBIA, NINJ1, NME1, NQO2, NT5E, NUCLEOLIN,
OAZ1, ODC1, P3H2, P4HA1, P4HA2, P4HB, PACSIN2, PAICS, PDIA3, PDIA6, PFKFB3, PFKP, PFN1, PGAM1, PGK1, PGM1, PHLDA1, PKM, PLAT, PLOD2, PMAIP1, PNP, POLR2H, PPIA, PPIF,
PRDX1, PRDX4, PRMT1, PRRX1, PSMA6, PSMB7, PSMD14, PSMD2, PTGES, PTGES3, PTGS1, PTGS2, PTMA, RAB13, RAN, RAP1B, RCAN1, RHOB, RPL10, RPN1, SAT1, SCD, SEC61G, SELENOT, SERPINB2,
SERPINB3, SERPINB4, SERPINB7, SERPINE1, SERPINE2, SETP4, SLBP, SLC16A3, SLC20A1, SLC22A4, SLC2A6, SLC30A1, SLC35G2, SLC39A14, SLC39A8, SLC43A3, SLC5A3, SLCO2A1, SLIT2, SMOX, SMTN, SNRPB, SOCS2, SOD2, SPHK1,
SRSF2, STC1, STEAP1, SV2A, TAC1, TCIM, TENT5A, TFPI2, TFRC, TIMP1, TLCD3A, TM4SF1, TMBIM6, TMEM132A, TMEM158, TMEM45A, TMEM97, TMSB10, TNC, TNFAIP3, TNFAIP6, TNIP1, TPI1, TSPAN13, TUBA1B,
TUBA1C, TUBB, TUBB3, TUBB4B, TUBB6, UBB, UBE2M, UBE2S, UCP2, UFD1, VCP, VDAC1, VEGFA, VKORC1, WFS1, WTAP, XYLT1, ZC3H12A

Down-regulated or lower (332):
SPOCK1, HSPB1, NNMT, FBLN2, RPL14, RHOBTB3, UQCRB, ARMCX6, ARHGAP29, EIF3F, S100A10, AMOTL2, PTX3, PDGFRB, FMOD, UBC, ACTG1, DAAM2, GAS1, RPL17, RPL12, SLC38A2, ERP29, ANXA2P2, RPS3,
VIM, MYOF, TAGLN, ACTR10, NEK7, TSPAN4, DDIT3, RPS20, FBN2, ITM2B, SOCS5, RPS13, TGFB1I1, MYL12B, PDLIM1, RPS4X, ADD3, KLF4, C1S, FBLN5, IGF2, TXNIP, OSBPL9, CCN1, CCN2,
OSR2, RPL6, RPS29, ATF4, CITED2, RPL34, RPS27A, RPL15, ATP5F1A, LOC728825, IARS1, EMP1, RPS3A, KRT19, FAM8A1, DPYSL2, EHD3, PCOLCE, TIMP3, CNN3, LGALS3, CTSA, RPS17, LGALS1, RPL36A,
MTCL1, HEG1, ZFP36L2, MGP, THBS2, ATP5F1E, RPS27, FBN1, EIF3E, CD9, EEF1A1, RPL7, NARS2, RPL13AP6, IMPDH2, TPM1, RPS25, RPL24, NDFIP1, TCEAL4, RPL3, RPL23, EFEMP1, FAM21D, TGFBI,
GNG10, RPL13A, SLC2A10, ACAT1, RPL21, IFITM1, COL1A2, C1R, COL1A1, ACKR4, B2M, RPL30, MORF4L1, PFDN5, TCEA1, ARL6IP5, FLNA, PPA1, COL3A1, RPL36, MFSD1, DHRS3, ZMAT3, EIF3L, CALD1,
CAP2, HEXB, FN1, DKK1, LAMB1, RPL4, EIF3H, RPS8, CD81, PRSS23, RPS4Y1, ARID5B, GREM1, CDC25B, S100A4, PXDC1, DRAM1, S100A6, RGS2, ETHE1, REV3L, REXO2, NPC2, SARS1, COMMD8,
TNS3, SECTM1, PABPC3, AHNAK, TPM2, COLEC12, CALM2, FHL2, NQO1, RTN4, PERP, ISCU, TPT1, FTL, SNX3, FZD2, GRAMD2B, FKBP9, PALLD, TOMM7, EEF1G, DYNLL1, WNT5A, ENPP2, MFAP4,
PTK7, ACVR1, PAMR1, XPOT, TKT, RPS6KA2, GLT8D2, MXRA7, ASAH1, MKNK2, MXRA8, PPP1CC, MORF4, GPNMB, NME1-NME2, CXCL12, SLC38A1, MYL9, STOM, ANXA11, CRYAB, DSTN, GARS1, MXRA5, CUTA,
OXTR, CPZ, CD63, HTRA1, RPL11, COPB1, SPART, CTSK, DYNC1I2, PRSS12, EPAS1, FAT1, CAMK2N1, COL5A1, ATP5PB, FERMT2, CD99, MFGE8, RPS16, VAT1, WASHC2C, IGFBP3, PTGIS, BAG2, PSAP,
LAPTM4A, MYLK, OLFML3, WNT2, WARS1, IFI16, FBLN1, RLIM, PDLIM2, COL15A1, ANXA4, PLS3, AEBP1, RPL19, EGFL6, RPL9, PMP22, NIBAN1, SNHG32, PCNP, SCPEP1, SEC31A, GAS6, GRN, SPON2,
SERPINF1, TRIB3, IDH1, CCNI, DCN, CSDE1, SH3BGRL, GPX1, ADAMTS1, CD164, SMPDL3A, CAST, ALDH1A1, YWHAB, SDCBP, VCL, NOP53, RPL27, NSMAF, MEST, CCNG1, FZD7, TMEM59, NR2F2, TMSB4X,
SPARC, ANXA2, PRNP, LUM, ANGPTL2, CAV1, BGN, NDUFB1, RPS24, GSN, IRS2, ZCCHC24, TRAM2, IFITM3, IGFBP6, TRIOBP, EIF4A2, ADH5, RPL10A, THBS1, ESD, PPIC, F2R, FOXF2, COL6A3,
SERPING1, DDAH1, CD248, GPX4, MAB21L1, SCP2, MFAP2, ADGRA2, PTPRK, EEF2, PSG5, SLC25A24, CTSB, SERPINH1, IGFBP7, CAPN2, TMA7, RPL5, IFITM2, DAB2, EPS8, LASP1, SULF1, PPP3CA, TMEM14A,
CDC42EP3, RPS27L, LAMC1, RND3, RPS18, THY1, GJA1
